# CPC017 MCF7 6H-rs 17053 hydrochloride-10.0

Organism: Homo sapiens
Source: Enrichr library LINCS L1000 Chem Pert
Set type: genes differentially expressed after treatment with a drug or compound
Resource: https://clue.io/

Up-regulated or higher (78):
- AAK1 (AP2 associated kinase 1)
- ABAT (4-aminobutyrate aminotransferase)
- ACTL8 (actin like 8)
- ADAM11 (ADAM metallopeptidase domain 11)
- ADAMTS7 (ADAM metallopeptidase with thrombospondin type 1 motif 7)
- ADCY2 (adenylate cyclase 2)
- ADH5 (alcohol dehydrogenase 5 (class III), chi polypeptide)
- AMACR (alpha-methylacyl-CoA racemase)
- AMDHD2 (amidohydrolase domain containing 2)
- ANKRD17 (ankyrin repeat domain 17)
- APOC1 (apolipoprotein C1)
- APOE (apolipoprotein E)
- ASRGL1 (asparaginase and isoaspartyl peptidase 1)
- ATP2B1 (ATPase plasma membrane Ca2+ transporting 1)
- ATP6V1C1 (ATPase H+ transporting V1 subunit C1)
- ATP9A (ATPase phospholipid transporting 9A)
- BCKDK (branched chain keto acid dehydrogenase kinase)
- BCL10 (BCL10 immune signaling adaptor)
- BHLHE40 (basic helix-loop-helix family member e40)
- BUB1 (BUB1 mitotic checkpoint serine/threonine kinase)
- C2CD5 (C2 calcium dependent domain containing 5)
- CA4 (carbonic anhydrase 4)
- CACYBP (calcyclin binding protein)
- CALU (calumenin)
- CAPN10 (calpain 10)
- CARMIL1 (capping protein regulator and myosin 1 linker 1)
- CCL25 (C-C motif chemokine ligand 25)
- CD40 (CD40 molecule)
- CDC20 (cell division cycle 20)
- CDH3 (cadherin 3)
- CEP76 (centrosomal protein 76)
- CIZ1 (CDKN1A interacting zinc finger protein 1)
- CLEC4A (C-type lectin domain family 4 member A)
- CLTA (clathrin light chain A)
- CUL4A (cullin 4A)
- CYP2J2 (cytochrome P450 family 2 subfamily J member 2)
- CYSLTR2 (cysteinyl leukotriene receptor 2)
- DCPS (decapping enzyme, scavenger)
- DHRS12 (dehydrogenase/reductase 12)
- DLEC1 (DLEC1 cilia and flagella associated protein)
- DNTTIP2 (deoxynucleotidyltransferase terminal interacting protein 2)
- DSG2 (desmoglein 2)
- ENTREP3 (endosomal transmembrane epsin interactor 3)
- EPOR (erythropoietin receptor)
- FAIM (Fas apoptotic inhibitory molecule)
- GCLC (glutamate-cysteine ligase catalytic subunit)
- GM2A (ganglioside GM2 activator)
- GPRASP3 (G protein-coupled receptor associated sorting protein family member 3)
- GRID2 (glutamate ionotropic receptor delta type subunit 2)
- GRIK1 (glutamate ionotropic receptor kainate type subunit 1)
- GSTZ1 (glutathione S-transferase zeta 1)
- HDAC6 (histone deacetylase 6)
- ITPR1 (inositol 1,4,5-trisphosphate receptor type 1)
- KCNK1 (potassium two pore domain channel subfamily K member 1)
- LSM14A (LSM14A mRNA processing body assembly factor)
- MAGEB2 (MAGE family member B2)
- MARS1 (methionyl-tRNA synthetase 1)
- MVB12B (multivesicular body subunit 12B)
- NAXD (NAD(P)HX dehydratase)
- NOTCH1 (notch receptor 1)
- NPEPL1 (aminopeptidase like 1)
- NTRK2 (neurotrophic receptor tyrosine kinase 2)
- PCGF2 (polycomb group ring finger 2)
- PRDM16 (PR/SET domain 16)
- PUM2 (pumilio RNA binding family member 2)
- RASGRF1 (Ras protein specific guanine nucleotide releasing factor 1)
- REEP4 (receptor accessory protein 4)
- SLC27A3 (solute carrier family 27 member 3)
- SORBS3 (sorbin and SH3 domain containing 3)
- STAT1 (signal transducer and activator of transcription 1)
- STX1A (syntaxin 1A)
- TAF4 (TATA-box binding protein associated factor 4)
- TRIM13 (tripartite motif containing 13)
- USP14 (ubiquitin specific peptidase 14)
- XK (X-linked Kx blood group antigen, Kell and VPS13A binding protein)
- ZWINT (ZW10 interacting kinetochore protein)
- ZXDB (zinc finger X-linked duplicated B)
- ZXDC (ZXD family zinc finger C)

Down-regulated or lower (23):
- ACTL7A (actin like 7A)
- AP3D1 (adaptor related protein complex 3 subunit delta 1)
- APOC4 (apolipoprotein C4)
- ATP5MJ (ATP synthase membrane subunit j)
- ATP8B4 (ATPase phospholipid transporting 8B4 (putative))
- BRCA2 (BRCA2 DNA repair associated)
- CACNA1I (calcium voltage-gated channel subunit alpha1 I)
- CPNE6 (copine 6)
- CPOX (coproporphyrinogen oxidase)
- DLX5 (distal-less homeobox 5)
- FBXO21 (F-box protein 21)
- IGHM (immunoglobulin heavy constant mu)
- ITFG1 (integrin alpha FG-GAP repeat containing 1)
- ITSN1 (intersectin 1)
- LPGAT1 (lysophosphatidylglycerol acyltransferase 1)
- MBD3 (methyl-CpG binding domain protein 3)
- NPAS2 (neuronal PAS domain protein 2)
- NR0B1 (nuclear receptor subfamily 0 group B member 1)
- NR0B2 (nuclear receptor subfamily 0 group B member 2)
- PHGDH (phosphoglycerate dehydrogenase)
- TBC1D1 (TBC1 domain family member 1)
- TIPARP (TCDD inducible poly(ADP-ribose) polymerase)
- WASHC3 (WASH complex subunit 3)
